Organism: Homo sapiens
Source: Harmonizome dataset CMAP Signatures of Differentially Expressed Genes for Small Molecules
Set type: small molecule perturbation
Association: gene-small molecule associations by differential expression of gene following small molecule perturbation
Measurement: gene expression by microarray

Increased expression (98):
AAGAB ANP32A AP1S1 AP2B1 APLP2 APP ATF6B ATG10 ATG16L1 BBC3 BEGAIN BMP8B BUB1 CCDC186 CCDC57 CCL7 CD47 CEMP1 CFAP410 CLEC4E CNOT8 COL6A1 CPSF1 CSF2 CTSZ
CXCL12 DACH1 DLG4 DNAJB5 DOK1 ENTPD1 EPHA5 ETV5 FBXO21 FKBP10 GJA9 GOLGA6A GPLD1 H3C11 HTR1F IGLJ3 KAT6A KDM8 KIF21B KRT24 LAMA4 LIMK1 LRP1 LSM14B MAPK8
MARK2 MMP14 MMP16 MMP3 MNMIP1 MUC13 MVB12B NAALAD2 NCALD NECTIN1 NFASC NPM3 OSGIN2 PBX2 PCDH11X PCDHB3 PCOTH PDGFA PHOX2A PLXND1 POU2F2 POU3F2 PPP3R1 PRAF2 RAB6A
RABEP2 RAC3 RAD23B RAD50 RBFOX1 REC8 RGS4 SCN5A SLC16A5 SLC35E2A SLCO5A1 SRRT STAB2 STK16 STRN3 SULT4A1 SYCE1L TAF15 TP63 TRAF4 VAC14 ZC3H7B ZNF287

Decreased expression (99):
ADAT1 ADGRB2 AIPL1 AK5 ALPK1 ANKRD2 ANP32A-IT1 ARHGEF1 ARPIN ATP8B1 BCL11B BMP4 C1orf105 C1QTNF1 C8ORF60 CARHSP1 CCZ1B CDH19 CINP CMKLR2 CYP2R1 DBF4B DIP2A DOK5 ELP6
ERN2 FADD FBXL15 FBXW12 GBF1 GINS4 GLB1L GMPR GRB7 GRTP1 GTF2H3 GUSBP3 IFI44L IFI6 IFNAR1 INE1 KIAA0894 KLHL36 KLRG1 LNPEP LOC100286895 LRRC37A3 MCOLN3 MLC1 MPHOSPH8
NACA4P NPFFR1 NPHP1 NSUN6 OLFML2A OR12D2 PGPEP1 PHACTR4 PIGZ PLEKHA2 PRF1 PRRG4 RALGPS2 RHBDD3 RNF125 RPP25 SDF2L1 SH3BGR SH3TC1 SLC9A5 SNRPN STRN SULT1B1 SUZ12P1 TAOK1
TBC1D2 TEP1 TIMM50 TIMP4 TNFSF15 TRIM16 TRMT2B TUT1 UBQLN4 WDR4 WHR1 XPNPEP3 XRCC2 ZNF160 ZNF264 ZNF282 ZNF286A ZNF426 ZNF480 ZNF611 ZNF652 ZNF665 ZNF721 ZNF74

Gene list: ketoprofen-3729
